Set: Atorvastatin-2.5 mg/kg in Corn Oil-Rat-Kidney-3d
Species: Rattus norvegicus
Database: Enrichr library DrugMatrix
Set type: genes differentially expressed in rat or human cells and tissues after a compound
Resource: https://ntp.niehs.nih.gov/drugmatrix/

Up-regulated or higher (278):
Abca2, Abhd17c, Abhd8, Abt1, Acadm, Acox1, Acsm2, Acy1, Acyp1, Adra1b, Afg3l2, Agtrap, Ahcy, Akr7a3, Alad, Amacr, Ammecr1l, Anapc2, Anapc5, Ankrd13c, Anp32e, Anxa5, Ap2m1, Araf, Arl2bp,
Asic3, Aspg, Atp5f1a, Atp5f1d, Atp5mc2, Atp6v0b, Atp6v1f, Bckdk, Bkgd, C1qbp, C2cd5, Calb1, Ccng1, Ccr5, Cd63, Cdc50a, Cdo1, Ces1c, Chmp6, Clk2, Cnn3, Cnpy3, Coa5, Copa, Cops4,
Cops6, Cox5a, Cox7a2l, Cpq, Cpt1a, Cryab, Cstb, Ctbp1, Cth, Ctsh, Cubn, Cyp2e1, Cyp4a8, Dao, Dcn, Dcxr, Ddi2, Degs1, Derl1, Dhtkd1, Dis3l, Dnaja2, Dnpep, Dpm2, Dpp4,
Dpys, Emc3, Enpep, Entpd4, Entrep3, Erlin1, Espn, Ethe1, Fam180a, Fbxo9, Fhl1, Fmo1, Fmo3, Fth1, Galnt11, Gamt, Gatm, Gbe1, Gclc, Gclm, Ghdc, Gk, Glul, Gng13, Got2,
Gpm6a, Gpx3, Grhpr, Gucy1b2, Hacl1, Hadh, Herpud1, Hibadh, Hmgn3, Hnmt, Hnrnpf, Hrk, Hsd11b2, Hspa8, Iah1, Ibsp, Immt, Irf7, Jade1, Katnbl1, Kcna2, Kdelr1, Kgd4, Lage3, Lamp1,
Larp4b, Lgals8, Lhpp, LOC103690178, LOC690109, Loxl1, Lrp2, Lrpap1, Maf, Maf1, Mgat4b, Mgst1, Micos10, Mif, Minpp1, Mogs, Mpst, Mrps23, Msrb1, Mtarc2, Mtch2, Mtmr11, Nap1l4, Nat8f3, Ndel1,
Ndfip1, Ndufb8, Ndufs7, Nfe2l2, Nherf1, Nit2, Nme2, Nprl2, Nr2f2, Nudt4, Oplah, Osgin1, Pacsin2, Pbld1, Pcbp1, Pcbp4, Pccb, Pck1, Pdk2, Pdlim4, Pef1, Pex5, Pfdn5, Picalm, Plekhb2,
Plpbp, Pnrc2, Polr2g, Ppm1b, Ppp1cb, Ppp1cc, Ppp1r1b, Ppp2ca, Prdx1, Prlr, Psmb7, Psmc1, Ptges, PTHR1, Ptpn23, Pttg1ip, Pyroxd2, Rai14, Rap1gap, Retsat, Rfc1, Rfng, RGD1564906, Rita1, Rmdn3,
Rnf19a, Rpl10, Rpl23, Rps10, Rraga, Rrp7a, Rwdd4, Sae1, Sdcbp, Selenbp1, Selenof, Serp1, Sh2b1, Shmt2, Slc22a12, Slc22a5, Slc25a10, Slc37a4, Slc38a3, Slc39a13, Slc3a1, Slc3a2, Slc45a3, Slc48a1, Slc4a4,
Slc6a8, Slc7a12, Slco1a1, Snrpel1, Snx3, Spcs3, Spon2, Srrm2, Srsf5, St3gal6, Stard7, Stt3b, Stx7, Sub1, Sult1c2a, Swi5, Sypl1, Thnsl2, Timm13, Timm8a1, Tmbim6, Tmed4, Tmem176a, Tmem205, Tmem223,
Tmem51, Tmlhe, Tmub1, Tnf, Tns1, Tomm34, Trap1, Trappc6a, Trmt2a, Tsc22d2, Tspan3, Txndc15, Tyrobp, Ube2b, Ubl3, Ugdh, UGT1A6, Uqcrc2, Usp2, Usp40, Vegfa, Vps51, Wbp2, Wls, Xpo1,
Ywhah, Zfand6, Zfp746

Down-regulated or lower (322):
Aadat, Aasdhppt, Abcb10, Abhd14b, Acaa1b, Acaa2, Acad8, Acsl4, Acta2, Adi1, Adora3, Adss2, Afg1l, Agxt2, Akr1a1, Aldh6a1, Ankrd10, Anpep, Apcs, Apoe, Arf4, Arid2, Aspa, Atp5f1c, Atp5mc1,
Atp5mc3, Atp5mf, Atp5pb, Atp5po, Atp6v0e2, Bach1, Banf1, Bcap31, Bckdhb, Bex3, Bmal1, Bri3, Bsg, Btf3, Btg2, Bzw1, C18h18orf32, Calm2, Calm3, Calml4, Ccdc47, Ccn2, Cdipt, Cela1, Chpt1,
Chst10, Cib2, Cisd1, Clpx, Clta, Cltrn, Cnot2, Col4a1, Col4a5, Col6a3, Comt, Coprs, Cops9, Cox14, Cox19, Cox7b, Cpsf4, Cryz, Ctla2a, Ctnnal1, Cxcl12, Cyb5a, Cyb5b, Cycs, Dab2ip,
Ddc, Defb1, Dennd5a, Dhrs1, Dhrs3, Diaph1, Dmac1, Dnajc15, Dph3, Dpp7, Dram2, Dus1l, Dusp7, Eci3, Eef1b2, Eef2, Egf, Ehd1, Eif2s1, Eif2s2, Eif4g2, Eif5, Epcam, Ephx2, Esd,
Etfb, Ezr, Faap24, Fahd2a, Fbp1, Fbxw5, Fibp, Flna, Fmc1, Fn3k, Fos, G6pc1, Gadd45a, Gc, Ggh, Glb1, Glmp, Glod5, Gnptg, Gsta2, Gsta3, Gstt3, Guk1, Hand1, Hao2,
Hdhd2, Hexa, Hmga2, Hnrnpm, Hpcal1, Hprt1, Hrg, Hsbp1, Hspe1, Id2, Igfbp5, Igsf11, Inhbe, Inmt, Itm2c, Ivns1abp, Jagn1, Jun, Kank1, Klc1, Pnp, Kmo, Krt7, Kti12, L3hypdh,
Lactb2, Lamp2, Ldhb, LOC100125365, LOC302085, Lsm10, Macrod1, Mag, Mbd3, Mcrip2, Mims1, Mmp14, Mrpl15, Mrpl18, Mrpl28, Mrpl42, Mrps16, Mrps24, Mrps35, Mrps7, Msmo1, Ndrg1, Ndufa3, Ndufa5, Ndufaf8,
Ndufb10, Ndufb11, Ndufb5, Ndufb7, Ndufs2, Nedd4, Nid2, Nit1, Nlgn2, Nme3, Nnt, Npm1, Nptxr, Nrep, Nudt14, Pah, Papss1, Park7, Pdcd2, Pdcd6ip, Pdcd7, Pecr, Pgap6, Pgk1, Phb2,
Plac8, Pmm2, Pnrc1, Podxl, Popdc2, Ppa1, Prc1, Prdx2, Prelid1, Prmt2ip, Prodh2, Prph, Prpsap2, Prxl2b, Psat1, Psmb3, Psmc4, Psmd4, Psme2, Psph, Ptcd3, Ptgds, Pts, Puf60, Pxmp2,
Rab11a, Rab11fip3, Rab17, Rab29, Ran, Rarres2, Rbm8a, Rbp1, Ren, Rexo2, RGD1561181, Rhcg, Rin2, Rnf10, Rpl10a, Rpl12, Rpl29, Rpl32, Rpl39, Rpl6, Rps11, Rps15, Rps17, Rps19, Rps6,
Rps8, Rpsa, RT1-Da, Rybp, S100a16, S100a4, Sdf4, Sdhd, Selenop, Sert1, Sesn1, Slc16a1, Slc17a5, Slc19a1, Slc22a18, Slc22a2, Slc25a4, Slpi, Smad5, Snw1, Sod2, Sostdc1, Sparc, Spp1, Spp2,
Sptbn1, Ssr2, Stmn1, Stmp1, Sumf2, Sumo3, Tacr1, Tagln2, Tceal9, Tcp1, Tff3, Tgoln2, Timm17a, Timm23, Tjp1, Tm9sf1, Tmed10, Tmed7, Tmem126a, Tmem218, Tmem256, Tollip, Tpcn1, Tpm4, Tprg1l,
Tpt1, Tram1, Trappc1, Tsc22d1, Tsen15, Tst, Tubb4b, Txn1, Txnip, Ube2f, Ubl4a, Umod, Uqcc2, Uqcrh, Vdac3, Vkorc1, Xylb, Ybx1, Zfp219, Zfp36l1, Zfp469, Zfp638
